Organism: Mus musculus
Source: Enrichr library RNA-Seq Disease Gene and Drug Signatures from GEO
Set type: genes differentially expressed between conditions of a GEO RNA-seq study
Resource: http://www.ncbi.nlm.nih.gov/geo/

Up-regulated or higher (499):
Trim24, Prrc2b, Robo1, Lamp1, Adgrl2, Ephb2, Ttc3, Astn1, Zfp462, Hyou1, Huwe1, Calu, Tril, Cilk1, Ptx3, Ddr2, Ergic3, Mlec, Hspg2, Dab1, Mmp2, Ebf1, Hip1, Brwd1, Plxdc2,
Galnt1, Pign, Cad, Cdkn1c, Notch2, Fads1, Sdk2, Sh3pxd2b, Tgfbi, Scube3, S1pr3, Cyp51, Myh9, Atp2a2, Mical3, Nisch, Ahnak, Dst, Sesn3, Grb10, Tpr, Ttyh3, Flnb, Efnb1, Agrn,
Dock7, Sptan1, Fbln2, Tm9sf3, Ltbp1, Adgrl3, Crtap, Tenm1, Dact1, Scd1, Lrrc8a, Spcs3, Piezo2, Fasn, Slc26a2, Acvr2a, Serpine2, Cd248, Scara3, Mycbp2, Golm1, Gm17132, Nfe2l1, Slc24a3, Arf4,
Kirrel1, Ccdc88a, Lrrc8c, Dicer1, Gaa, Mrc2, Pmp22, Sparc, Neo1, Myh10, Adamts16, Gm45038, Col6a6, Fbn2, Alms1, Mga, Cdon, Gm26992, Hspa5, Zfp638, Lpgat1, Adam10, Egfl6, Ndc1, Mest,
Axl, Setd5, Cfl1, Slc35a1, Ebf3, Plod2, Adamts17, Pdzd8, Gigyf2, Loxl2, Tns3, Nsd1, Akap11, Tmx4, Sec61a1, Ptgfrn, Ywhag, Sema3a, Ckap4, Map1b, Col14a1, Nop56, Golgb1, Gatad2a, Tenm2,
Hspd1, Nup155, Col5a2, Hcfc1, Sned1, Noct, Adam12, Col5a1, Tns1, Map4, Trip11, Tnrc6a, Rpn2, Rcn2, Erbin, Adam19, Macf1, Tra2a, Prrc2c, Pld3, Srsf10, Maged1, Ano6, Alg2, Peg3,
Plec, Tsc22d1, Ptprd, Apc, Zfp280d, Mtdh, Rspo3, Pxdn, Tmem260, Dag1, Zim1, Bace1, Megf9, Fmo1, Chd6, Ntrk3, U2surp, Shank1, Postn, Trp53bp1, Magt1, Lama4, Erc1, Dnajb11, Amot,
Rbm26, Mki67, Lrp6, Tmem131, Plxnb2, Nvl, Kif1b, Rbmx, Ssr3, Ror1, Maf, Nipbl, Flrt2, Acsl3, Unc5c, Cdh2, Gm42669, Samtor, Dhcr24, Pds5a, Ssbp3, Marcks, Scd2, Plpp3, Vangl1,
Akap12, Dnajc10, Tjp1, Cbx5, Tia1, Ptpra, Ythdf3, Vcan, Cxcl12, Hipk2, Pcsk5, Lamp2, Mbnl1, Ergic1, Heg1, Fndc3a, Bmp1, Ube3a, Sv2c, Usp34, Fstl1, P4hb, Kmt2d, Angpt1, Kidins220,
Hmgn1, Insr, Smo, Creb3l2, Ephb4, Hsp90ab1, Alcam, Lifr, Tshz2, Lrp5, Myo9a, Eif4g1, Nopchap1, Meis2, Zdhhc15, Hnrnpdl, Ganab, Cnot1, Chd9, Canx, Adamts9, Sfrp1, Kmt2c, Fras1, Zc3h7b,
Itgb1, Serinc3, Hectd4, Sel1l, Arhgap35, Pan3, Tenm4, Mmachc, Akap9, Slc39a6, Ncam1, Calr, Epha7, Zfp207, Atp7a, Zeb1, Atp6ap1, Gpc3, Ubr5, Sptlc2, Serpinf1, Corin, App, Prelp, Ciao2b,
Ptn, Ptprs, Tcf7l2, P3h3, Prrx1, Dzip3, Hs3st3b1, N4bp2, Atrn, Lrrc17, Vwa8, Herc2, Surf4, Prpf8, Rbm25, Slc1a3, Ank3, Chd4, Senp1, Egfr, Il6st, Smarca2, Gan, Pdia4, Rai14,
Nid1, Dync1h1, Pcdh7, Plp2, Klf4, Gfra2, Tnc, Rtn3, Mia3, Sema5a, Zfp266, Bmpr2, Lhfpl2, Ubr4, Col12a1, Rev3l, Pcdh11x, Phex, Serpinh1, Sptbn1, Gdf10, Arhgap20, Il1r1, Sec16a, Pdia3,
Efna5, Snhg11, Ptprg, Tuba1a, Polr1a, Tlcd3a, Slc38a2, Creb5, Rrbp1, Tpm1, Maco1, Krit1, Nynrin, Msl2, Zmiz1, Atp2b4, Nbas, Lcorl, Rcn1, Atp2c1, St3gal1, Fat3, Slc38a4, Pcdh19, Zfhx4,
Nup153, Dlk1, Sfrp2, Plxna2, Lrp1, Chsy1, Tenm3, Igfbp5, Plxna1, Fkbp10, Flnc, Rtn4, Cyfip1, Itgb5, Arid1a, F2r, Dcp2, Pdgfra, Pom121, Mdk, Tgfbr1, Fat4, Smarcc2, Col27a1, Ice1,
Sema5b, Adgrl1, Cspg4, Tpm4, Col11a1, Tnrc18, Fzd4, Nktr, Sec63, Amotl1, Poglut3, Flna, Iqgap2, Apbb2, Mpdz, Bcl2l11, Col1a1, Dchs1, Ankrd11, Akap13, Lrrc58, Wnk1, Asph, Rbms3, Igf1,
Col3a1, Hook3, Ric1, Slc38a6, Nsd3, Arhgap5, Sort1, Ext2, Igsf3, Sox9, Tmeff2, Alg11, Fzd8, Ids, Dkk2, Dlg5, Kansl1, Bsg, Clcn5, Gm42927, Antxr1, Baz2b, Piezo1, Lamc1, Cdh11,
Tspan18, Usp29, Tbl2, Igf2r, Adamts12, Emp1, Lpcat1, Man1a2, Ptprf, Slc39a10, Tgfb2, Kdelr2, Srcap, Ebf2, Pcdhgc3, Lamb1, Tmtc3, Hsp90b1, Slc5a3, Ext1, Btbd3, Atrx, Tmem72, Lars2, Ttbk2,
Rps2-ps10, Cers6, Ubc, Prss35, Atp13a3, Sdha, Zfp292, Zfp609, Nhs, Serbp1, Nfib, Trio, Itih5, Kat6b, Utrn, Gpc6, Bicc1, Atp1a1, Fat1, Ntrk2, Ube2g1, Fnbp1l, Nid2, Adamts7, Xpo1,
Sox11, Gm45234, Gas7, Fbn1, Tasor2, Efnb2, Timp2, Myadm, Cpd, Glg1, Rpn1, Zfhx3, Pappa, Gpc2, Eef1a1, Ogt, Zdbf2, Sulf2, Sdc3, Stt3a, Man2a1, Tmem26, Colec12, Ptbp2

Down-regulated or lower (495):
2610005L07Rik, Zfta, 2900026A02Rik, Washc4, Abca8a, Abca9, Acbd3, Acly, Actb, Actc1, Actg1, Adam33, Adamts20, Adgrg6, Agap1, Agpat3, Akr1a1, Ank2, Ankrd50, Anp32a, Anxa5, Apaf1, Apcdd1, Arhgap11a, Arhgap29,
Arhgdib, Arl4c, Arl5a, Asxl3, Atf1, Atf4, Atrnl1, Axin2, Bcl11b, Bgn, Brd2, Brd4, Bzw1, C1qtnf3, Cachd1, Cacna1c, Calb1, Calm1, Calm3, Cand2, Capn6, Capza1, Capzb, Casz1, Cavin1,
Cblb, Ccdc6, Ccdc97, Ccna2, Ccnd3, Cd24a, Cd63, Cdc27, Cdk6, Cdo1, Celf2, Cenpt, Cep350, Cflar, Cggbp1, Chtf8, Cnbp, Cntfr, Col1a2, Col24a1, Col4a1, Col6a3, Col7a1, Col8a1, Comt,
Copg1, Copz1, Cox7c, CR974586, Crabp1, Csde1, Csnk1g2, Csnk2a1, Ctdsp2, Ctif, Ctnnb1, Cwc22, Cybrd1, Dcaf7, Dcn, Dctn4, Ddah1, Ddx17, Ddx39b, Ddx3x, Ddx3y, Ddx6, Dennd5a, Dlc1, Dnajb4,
Dnm1, Dock1, Dpt, Dpysl3, Dstn, Dusp10, Dynlrb1, Dynlt1b, Ednra, Eef1g, Eef2, Efcab14, Efemp1, Egln1, Ehd2, Eif3i, Eif4a1, Eif4a2, Eif4b, Eif4ebp2, Eif4h, Eif5, Eif5a, Emd, Emilin3,
Eml4, Epha4, Ephb3, Eps15, Espl1, Esyt1, Fam107b, Fam168b, Fam193a, Fam53c, Fam91a1, Farp1, Fbln1, Flrt3, Fnbp1, Fndc1, Fndc3b, Fosb, Fosl2, Frem1, Ftl1, Fubp3, Fus, G3bp2, Gabpb2,
Galnt17, Gfpt1, Ghr, Glce, Gli1, Glipr2, Gm10123, Il11ra3, Gm15500, Gm15501, Mtrnr2l7, Gm21092, Gm2163, Gm21769, Gm28036, Gm29216, Gm5148, Gm5641, Gm8203, Gm9392, Gnai1, Gnai3, Gnas, Gnb1, Gosr2,
Grem2, H1f0, H2az1, H4c4, Has2, Hbb-bs, Hdlbp, Hexim1, Hif3a, Hivep2, Hjurp, Hmcn1, Hmga1, Hmgn2, Hmmr, Hnrnpa1, Hnrnpa2b1, Hnrnpa3, Hsbp1, Hspa4, Hspa8, Igsf10, Ilk, Ints3, Irgq,
Irs1, Irs2, Irx1, Itch, Itga6, Itga8, Itm2a, Ivns1abp, Jun, Kctd10, Kctd12, Kdm6b, Kif11, Kif5b, Klf6, Kmt2e, Lats1, Ldha, Lef1, Leng8, Lepr, Lin7a, Lix1, Lox, Lrig1,
Lrrc32, Lsm14a, Lum, Maged2, Man2a2, Mast4, Mbnl2, Mcl1, Mdc1, Mef2d, Meox2, Mid1, Midn, Mier3, Mllt3, Mllt6, Mob1a, Mrpl17, Msi2, mt-Atp6, mt-Co1, mt-Co2, mt-Co3, mt-Cytb, mt-Nd1,
mt-Nd2, mt-Nd4, mt-Nd4l, mt-Nd5, mt-Nd6, Myo1b, Naca, Nav2, Nbea, Nckap1, Ncoa1, Neb, Nedd4, Nfat5, Nfatc4, Nfrkb, Ngfr, Nkd1, Nop58, Npas3, Npm1, Nr4a1, Nr4a3, Nras, Nrcam,
Nrep, Nrk, Nrp1, Nt5e, Ntn1, Nucks1, Nxf1, Oat, Oaz1, Osr1, Otud7b, Pa2g4, Pabpc1, Pacsin2, Pag1, Pakap, Papola, Pappa2, Parva, Pcdh18, Pcna-ps2, Pdap1, Pde4b, Pde4d, Pde7b,
Pdzd2, Pdzrn3, Peg10, Penk, Pfn1, Pgam1, Phf3, Phkg1, Phlda1, Phldb2, Pip4k2a, Pip4k2b, Plekhg2, Plk4, Plpp5, Plxna4, Pnisr, Ppia, Prdm11, Prdx6, Preb, Prrc1, Ptch1, Pten, Ptk7,
Ptma, Ptms, Ptp4a1, Ptpn9, Purb, Rab1a, Rabggtb, Rad21, Rb1cc1, Rbfox2, Rbm3, Rbm5, Rhoa, Rhobtb3, Rnd3, Rpl10-ps3, Rpl10a, Rpl10a-ps1, Rpl13a, Rpl15, Rpl17, Rpl18a, Rpl23a, Rpl29, Rpl3, Rpl30,
Rpl31, Rpl32, Rpl34, Rpl35, Rpl4, Rpl41, Rpl9, Rplp0, Rplp1, Rps13, Rps15a, Rps16, Rps17, Rps18, Rps2, Rps20, Rps23, Rps23-ps1, Rps24, Rps25, Rps26, Rps27, Rps3, Rps3a1, Rps6-ps4,
Rps6ka3, Rps8, Rsl1d1, Rtf1, Rtl1, Rtl3, Runx1t1, S100a11, Sash1, Scube2, Sec14l1, Selenop, Sema3d, Sema6d, Serf2, Serp1, Setd1a, Sfr1, Sh3bp4, Sh3pxd2a, Shc1, Ski, Slc16a2, Slc1a2, Slit2,
Slit3, Slitrk6, Slk, Smarca5, Smc1a, Smim13, Smoc2, Snx5, Sorcs2, Spats2l, Spin1, Sppl3, Spry2, Spty2d1, Srgap3, Srsf2, Srsf5, St6galnac3, St8sia2, Stat3, Stox2, Sulf1, Sumo2, Supt16, Sv2b,
Swi5, Syde1, Sytl2, Tax1bp3, Tbx15, Tbx18, Tcf12, Tcf20, Tcf4, Tead1, Tex15, Tfdp1, Tgfb1, Tgfb1i1, Tgfbr3, Thbs1, Thbs2, Thsd4, Thy1, Timp3, Tmem123, Tmem132c, Tmem167, Tmem181a, Tmem184b,
Tmsb10, Tnfrsf19, Tnpo3, Tnrc6b, Top2a, Tor1aip1, Trp53, Tpt1, Tpx2, Trim2, Trmt112, Tsn, Ttc9c, Tuba1b, Tubb5, Twist2, Uba1, Ube2c, Ube2h, Ube2n, Ube3b, Unc13b, Usp40, Vamp2, Vcam1,
Vegfd, Wasf2, Wdr1, Wnt5a, Xpo6, Ywhae, Ywhaz, Zc3h7a, Zc3hav1l, Zdhhc5, Zeb2, Zfp36, Zfp36l1, Zfp618, Zfp703, Zfp704, Zmat3, Zranb1, Zyx

Set: beta-catenin Skin Mutation (Deletion) GSE75944
Study: GSE75944
